# Idoxuridine_SW 1271

Organism: Homo sapiens
Source: Harmonizome dataset Tahoe Therapeutics Tahoe 100M Perturbation Atlas
Set type: drug perturbation
Association: gene-drug perturbation associations by differential expression of gene following drug perturbation
Measurement: gene expression by RNA-seq

Idoxuridine perturbation in SW 1271 cell line (Tahoe Therapeutics)

Increased expression (100):
GAPDH, VIM, AHNAK, HNRNPA2B1, TOP2A, HSP90AA1, DSCAM, LDHA, SMYD3, NAMPT, PHLDB2, GBE1, NPM1, PABPC1, CSNK1A1, ITCH, TAF1D, BIRC3, SREK1, NUCKS1, ZFAND3, RPL4, RTN4, PALM2AKAP2, COPB1,
ERC1, ARL6IP1, TMSB10, TXNRD1, DYNC1H1, ITGB1, CENPF, SLC2A3, OSMR, EEF2, CRIM1, TPX2, MIS18BP1, DIAPH3, ANKRD28, NBAS, MAP3K20, KIAA1328, NCEH1, TRIP12, ZNF292, MKI67, PGK1, IMMP2L, WAC,
CKAP5, FMNL2, PHF20, ABL1, PPP6R3, ANLN, PRRC2B, SMC4, PDE8A, BZW1, ZEB1, SYNCRIP, AKAP13, GSK3B, FXR1, YAP1, MNAT1, SEC23A, XPO1, NAP1L1, BABAM2, PITPNC1, CALM1, PJA2, ARHGEF12,
UBC, PICALM, EIF3A, LRRFIP1, TUBA1B, COG5, SETD5, ARIH1, DDX5, SCD, DYNC2H1, SNRNP200, MYH9, SKP1, EIF4G2, PHF21A, ZMYND8, DYNC1LI2, NUP58, NFE2L2, MBNL1, VCL, KIF4A, LOC112694756, MYO9A

Decreased expression (100):
HILPDA KCNMA1 PLOD2 EGR1 IGF2 IER3 NDRG1 N4BP2L2 SERPINE2 MACF1 ADM FN1 ESYT2 GPC5 RAB2A PTPRK IGF2BP3 PTMA IGFBP3 PODXL VEGFA PRKCA ITGB4 CEMIP2 NALCN
S100A10 PCED1B BHLHE40 UBE2E2 TANC2 SRGAP1 COL5A1 SPOCK1 TIPARP POLR2A PTBP3 RAI14 DDIT4 SERPINE1 TIMP2 MYOF FMN1 OXSR1 DHX36 RPS6KA2 MYO9B UBE2Z CREB5 KIAA1671 CD2AP
TENT2 RPS6 LIN54 RPS27 TRAM2 SNX25 POTEF EFNA5 UBE3A NFKBIA SPATS2L NOTCH2 HIVEP1 MKNK2 PDGFC MARCHF4 P3H2 CD55 KDM5B WARS1 EFL1 ECE1 HIVEP2 MYO10 RALY
CLEC2D VHL RBMS1 KLHL42 PPM1D NPAS2 CACNA2D1 SLCO4A1 ANGPTL4 ZCCHC7 CLPTM1 HMGA2 CMIP RPL35A MLLT6 ABTB2 PRMT2 SPCS3 SF3B2 AFDN SNED1 GOLPH3 PTPRG EIF2AK3 SHB
